Dioxin Liver 10 GSE62902
Mus musculus, Enrichr library RNA-Seq Disease Gene and Drug Signatures from GEO

Study: GSE62902
Set type: genes differentially expressed between conditions of a GEO RNA-seq study
Resource: http://www.ncbi.nlm.nih.gov/geo/

Up-regulated or higher (498):
2900026A02Rik, Albfm1, Abca8a, Abcb4, Abcc3, Abcd2, Abhd2, Abhd6, AC149090, Acad8, Acot3, Acox2, Acsf2, Actb, Actg1, Actn4, Adi1, Agxt2, Ahrr, AI314180, AI464131, Ak2, Akr1a1, Akr1c14, Alb,
Aldh16a1, Aldh1b1, Aldh1l1, Aldh4a1, Aldh7a1, Aldh8a1, Angptl3, Antxr2, Aox1, Aox3, Ap2m1, Aplp2, Aqp1, Aqp9, Arcn1, Arf1, Arl6ip1, Atosa, Atp13a3, Atp5f1a, Atp5f1b, Atp5pb, Atxn1, Aup1, BC089597,
Bcap31, Bdh1, Bgn, Bhmt2, Bsg, C3, C8b, Casp6, Cbr1, Ccdc47, Ccs, Cd36, Cd59a, Cd5l, Cd74, Cdc50b, Cdh2, Ces1b, Ces1c, Ces1f, Ces2c, Ces2e, Cfb, Cfi, Cfl1,
Chchd2, Chd9, Chdh, Clec4f, Coasy, Cog4, Col14a1, Col4a3, Col9a2, Comt, Copa, Copb2, Coq8a, Cox4i1, Cox6a1, Coxfa4, Cp, Cpox, Cpt1a, Creb3l3, Creg1, Crot, Crp, Csf1r, Ctdsp1,
Cth, Ctnna1, Ctsa, Ctsb, Ctsd, Ctsz, Cyb5a, Cyfip2, Cyp1a1, Cyp1b1, Cyp2c29, Cyp2c38, Cyp2c50, Cyp2c67, Cyp2c68, Cyp2d10, Cyp2d22, Cyp2d9, Cyp2f2, Cyp3a11, Cyp3a44, Cyp4v3, Dclk3, Dcn, Dcxr,
Ddah1, Ddb1, Deptor, Derl1, Dhrs1, Dmxl2, Dnase1l3, Dpp4, Dstn, Dtx3l, Dus1l, Ech1, Ecm1, Eef1a1, Eef1b2, Eef2, Efna1, Ehd3, Eif1, Eif1a, Eif3a, Eif4a-ps4, Eif4a1, Eif4a2, Eif4g3,
Eif5, Eif5a, Elovl5, Eml4, Enpp2, Entpd5, Ephx1, Epn1, Eprs1, Erbb3, Esd, Etfa, Etnk1, Etnppl, Eva1a, Exoc3, F10, F11, F12, F2, F9, Faah, Fabp1, Fabp5, Fah,
Fbp1, Fbxw9, Fetub, Fgfr3, Fhit, Fmo3, Fpgs, Ftcd, Fth1, Ftl1, Fuca1, Gabarapl1, Gcdh, Gclc, Gdi2, Ggcx, Gjb2, Gm10275, Naa12, GM20721, Gm29216, Rps7-ps3, Gm8797, Gpd1, Gpr146,
Gprc5c, Gpx1, Gramd1c, Grina, Grpel2, Gsap, Gss, Gsta1, Gstm2, Gstm3, Gstp1, Gstp2, Gstz1, Gtf2i, Gulo, Gvin1, H2-Aa, H2-Ab1, H2-D1, H2-Eb1, H2-T23, H6pd, Hadh, Hagh, Hba-a1,
Hbb-bs, Hdac11, Hdlbp, Hectd2, Hexa, Hjurp, Hnf4a, Hpgd, Hpx, Hrg, Hsd11b1, Hsd17b13, Hsd17b2, Hsd17b6, Hsp90ab1, Hspa5, Hspa8, Hspa9, Htatip2, Hyou1, Id2, Id3, Idh2, Igtp, Iigp1,
Il6st, Itih1, Itih5, Itm2b, Ivd, Iyd, Josd1, Krt8, Kyat3, Lap3, Laptm4a, Lcat, Ldb1, Ldha, Ldhd, Lhpp, Lmo7, Lonp1, Lonp2, Lpin2, Lpl, Lrp1, Lrp4, Lrtm1, Ly6e,
Ly6a, Mal2, Man2b1, Mdh1, Mfge8, Mgll, Mlec, Morf4l1, Morf4l2, Mrps7, Msrb3, mt-Atp6, mt-Co1, mt-Co2, mt-Co3, mt-Nd1, Mug2, Mup-ps16, Mup12, Mup15, Mup17, Mup2, Mup20, Myh9, Myl6,
Nags, Ndufs2, Ndufv1, Neu1, Nfe2l2, Nisch, Nlrp12, Nlrp6, Nme1, Nme2, Nomo1, Notch1, Nptx1, Nr1i3, Ca2, Nucb1, Nudt7, Nup155, Oplah, Os9, Osgin1, P4hb, Pabpc1, Parp9, Pbld2,
Pcp4l1, Pebp1, Pepd, Perp, Pgam1, Pgap1, Pgk1, Pgrmc1, Phb1, Pik3ap1, Pja1, Pkm, Plcg1, Plpp3, Pls1, Pomp, Por, Ppia, Prdx5, Prelid1, Prkcsh, Prkd3, Proc, Prpf6, Prrc2a,
Psap, Psmb4, Psmc3, Psmc4, Ptgr3, Ptprb, Pzp2, Qsox1, Rack1, Rbp4, Rdh16, Reln, Retsat, Rnf128, Rpl10, Rpl10a, Rpl13a, Rpl18, Rpl18a, Rpl19, Rpl23, Rpl29, Rpl3, Rpl32, Rpl4,
Rpl41, Rpl6, Rpl7, Rpl7a, Rpl9, Rplp0, Rplp1, Rps10, Rps11, Rps14, Rps18, Rps27a, Rps3, Rps3a1, Rps4x, Rps5, Rps8, Rps9, Rpsa, Rpsa-ps10, Rrbp1, Rxra, Saa1, Sat1, Scp2,
Sec16a, Sec23a, Sec24a, Sec61a1, Selenbp1, Selenok, Serpina1a, Serpina1b, Serpina1d, Serpina6, Serpinb6a, Serpind1, Serpine1, Setd3, Shmt2, Sigmar1, Skp1, Slc12a6, Slc13a3, Slc1a2, Slc20a1, Slc22a1, Slc22a29, Slc22a7, Slc25a3,
Slc35d1, Slc35f5, Slc3a1, Slc3a2, Slc46a3, Slc6a12, Slc6a6, Sod2, Sparc, Spp2, Srpra, Srrm2, St3gal4, Stard5, Suclg1, Sult5a1, Tapt1, Tbc1d16, Tbc1d8, Tbca, Tbcel, Tbx3, Tcf4, Tdo2, Tert,
Tgm2, Them7, Timp3, Tiparp, Tnfaip8l1, Tm4sf4, Tmem176a, Tmem176b, Tmem59, Tmem86b, Tmsb4x, Tpi1, Trap1, Trf, Tsc22d1, Tsku, Tspan31, Tuba1b, Tuba1c, Tuba4a, Tuba8, Tubb5, Tubb2a, Tubb4b, Tufm,
Txn1, Txn2, Uba52, Ubb, Ucp2, Ugdh, Ugt1a1, Ugt1a6a, Ugt1a6b, Ugt1a9, Ugt2b1, Ugt2b35, Upb1, Uqcrc1, Uqcrc2, Vcp, Vtn, Wdtc1, Xbp1, Xdh, Xylb, Zkscan3, Zfp445

Down-regulated or lower (496):
Aadac, Aadat, Aass, Abcb11, Abcd3, Abcg8, Acaa1b, Acaa2, Acaca, Acacb, Acad11, Acadl, Acadm, Acat1, Acat3, Acbd5, Acly, Acnat2, Aco2, Acot12, Acox1, Acsl1, Acsl3, Acsl4, Acsl5,
Acsm1, Acsm3, Acss2, Adh1, Adh4, Adipor2, Adk, Afmid, Agmat, Agt, Ahcy, Ahsg, Ak3, Akr1c20, Akr1c6, Akr1d1, Alas1, Aldh1a1, Aldh3a2, Aldob, Ambp, Amdhd1, Ang, Anks4b, Anp32a,
Anpep, Ap3m1, Apcs, Apoa1, Apoa2, Apoa4, Apob, Apoc1, Apoc3, Apoe, Apof, Apoh, Apol9b, Apon, Arrdc3, As3mt, Asgr1, Asl, Aspg, Ass1, Atf5, Atl3, Atp11c, Atp5pf, Azgp1,
Azin1, B2m, Baat, Bbox1, BC005537, Bche, Bhlhe40, Bhmt, Bnip3, C1s1, C2cd2, C4bp, C9, Ca3, Calr, Camk2n1, Canx, Ca14, Ca8, Cat, Ccl9, Cd164, Cd302, Cdo1, Cebpa,
Ces1d, Ces1e, Ces1g, Ces2a, Ces3a, Ces3b, Cfh, Cfhr2, Chchd10, Chp1, Chpt1, Cisd1, Clec2d, Clmn, Clu, Cmah, Cmbl, Col18a1, Cox6c, Cpn2, Cps1, Ctsl, Cxcl12, Cyb5b, Cyb5r3,
Cycs, Cyp17a1, Cyp27a1, Cyp2a22, Cyp2a4, Cyp2a5, Cyp2b13, Cyp2b9, Cyp2c40, Cyp2c23, Cyp2c54, Cyp2c69, Cyp2c70, Cyp2d26, Cyp2d40, Cyp2e1, Cyp2j5, Cyp39a1, Cyp3a13, Cyp3a25, Cyp3a41a, Cyp3a59, Cyp4a10, Cyp4a14, Cyp4f14,
Cyp51, Cyp7a1, Dbi, Dbp, Dcaf11, Ddt, Dgat2, Dhcr24, Dhcr7, Dio1, Dnajc3, Dpyd, Dpys, Ebp, Ebpl, Echdc1, Eci2, Ehhadh, Ell2, Elovl2, Elovl6, Eno1, Enpep, Epas1, Ephx2,
Errfi1, Etfdh, Etnk2, F5, Fads1, Fads2, Fads6, Fasn, Fbxo3, Fdps, Fga, Fgb, Fgf1, Fgg, Fgl1, Fkbp5, Fh1, Fmo1, Fmo2, Fmo5, Fn1, Gamt, Gapdh, Gbe1, Gc,
Gch1, Gck, Gfra1, Ghr, Gldc, Glo1, Gls2, Glt1d1, Glud1, Glul, Glyat, Gm10053, Atp6-ps, Gm28438, Gm28439, Gm28661, Ahcyl, Cfhr4, Gm4952, Gnmt, Got1, Got2, Gpam, Gpat4, Gpcpd1,
Gpld1, Gpt2, Grn, Gsta3, Gstm1, Gstm6, Gstt1, Gys2, H1f0, H2-K1, H2-Q10, H3f3b, Haao, Hacl1, Hal, Hamp, Hamp2, Hao1, Hgd, Hhex, Hibadh, Hmgb1, Hmgcr, Hmgcs1, Hmgcs2,
Hnrnpa2b1, Hnrnpa3, Hp, Hpd, Hs3st3b1, Hs6st1, Hsd17b11, Hsd17b7, Hsd3b3, Hsdl2, Hsp90b1, Hspb8, Hspd1, Hykk, Idh1, Idi1, Ifitm2, Ifitm3, Igfbp2, Igfbp4, Il1rap, Inmt, Insig1, Insr, Iqgap2,
Ireb2, Itih2, Itih3, Itih4, Ivns1abp, Khk, Kif1b, Klkb1, Kmo, Kng1, Kng2, Kyat1, Kynu, Lactb2, Lamp2, Lars2, Lect2, Lifr, Lipa, Lpgat1, Lpin1, Lss, Lypla1, Man2a1, Maob,
Mat1a, Mbl2, Mcfd2, Me1, Met, Mgam, Mgst1, Mid1ip1, Mknk2, Mlxipl, Mmut, Mpc2, Mrfap1, Msmo1, mt-Cytb, mt-Nd2, mt-Nd3, mt-Nd4, mt-Nd4l, mt-Nd5, mt-Nd6, Mt1, Mt2, Mtss1, Mttp,
Mug1, Mup11, Mup13, Mup14, Mup16, Mup19, Mup3, Mup9, Naa50, Nadk, Nadk2, Nat8f1, Nat8f2, Ndfip1, Ndrg2, Nfib, Nit2, Nnt, Nr1d2, Nucks1, Nudt4, Oaf, Orm1, Otc, Pah,
Paics, Pank1, Paox, Papss2, Paqr9, Pck1, Pcmtd1, Pctp, Pcx, Pcyt2, Pdcd4, Pde3b, Pdhb, Pdia6, Pdk1, Pecr, Per3, Phyh, Pigr, Pipox, Pklr, Pla1a, Plg, Pls3, Pnpla8,
Pon1, Ppp1r15b, Ppp1r3b, Prdx1, Prdx6, Prodh2, Pten, Ptms, Ptp4a1, Pygl, Qdpr, Qprt, Rarres2, Rdh11, Rdh7, Rdh9, Rdx, Rgn, Rgs16, Rida, Rmnd5a, Rnase4, Rnf103, Rps2, Rsrp1,
Sc5d, Scarb2, Scd1, Sdc1, Sdc2, Sdha, Sdhd, Sds, Selenop, Sema4g, Sephs2, Serpina1c, Serpina1e, Serpina3k, Serpina3m, Serpina7, Serpinc1, Serpinf1, Serpinf2, Shmt1, Slc10a1, Slc16a10, Slc16a12, Slc17a2, Slc19a2,
Slc22a26, Slc22a30, Slc25a13, Slc25a15, Slc25a25, Slc25a44, Slc25a47, Slc25a51, Slc27a2, Slc27a5, Slc29a1, Slc2a2, Slc37a4, Slc38a2, Slc38a3, Slc38a4, Slc39a14, Slc6a13, Slc7a2, Slco1a1, Slco1a4, Slco1b2, Slco2b1, Smoc1, Sod1,
Sqle, Sqor, Srebf1, Srsf5, St3gal5, St6galnac6, Stard4, Sucla2, Suclg2, Sult1a1, Sult1d1, Sult2a1, Sult2a7, Sult2a8, Sult3a1, Suox, Tat, Hc, Tef, Thrsp, Tk1, Tkfc, Tlcd2, Tle5, Tmbim6,
Tmem106b, Tob1, Tprkb, Trp53inp2, Tspan12, Ttc36, Ttr, Txndc5, Ugp2, Ugt1a5, Ugt2a3, Uox, Upp2, Uqcrfs1, Uroc1, Vnn1, Wbp1l, Wfdc21, Xiap, Zbtb16, Zfand6
